CPC008 VCAP 24H-BRD-K54687541-10.0
Homo sapiens, Enrichr library LINCS L1000 Chem Pert

Set type: genes differentially expressed after treatment with a drug or compound
Resource: https://clue.io/

Up-regulated or higher (52):
CRBN, FNDC11, IGFBP1, DNAJC6, ASF1A, MYL9, PLS1, CAV1, CCDC144A, STAT5B, ABCA5, ADH5, ABHD18, DYNC1LI1, CLCN7, ANKRA2, CHRM5, DUSP4, NPY, AP3S2, APOE, NTRK2, AURKA, CPA2, GFAP,
KIFBP, CCNC, COX7C, ANKRD2, IGFBP2, CACNA1I, TMEM230, ANP32A, ARID1A, ATP5MJ, PDIA6, C2CD2, DCX, CCHCR1, ZNF768, OXA1L, CHMP4A, ENPP1, GNPDA1, CLEC11A, CA12, CDC14B, ALOX5AP, GPATCH2L, AKIRIN2-AS1,
B9D2, NGRN

Down-regulated or lower (65):
- ACTB (actin beta)
- AKR7A3 (aldo-keto reductase family 7 member A3)
- AMZ2 (archaelysin family metallopeptidase 2)
- ANXA2P3 (annexin A2 pseudogene 3)
- APOOL (apolipoprotein O like)
- CALD1 (caldesmon 1)
- CALM3 (calmodulin 3)
- CAPN2 (calpain 2)
- CAPZB (capping actin protein of muscle Z-line subunit beta)
- CASP6 (caspase 6)
- CBS (cystathionine beta-synthase)
- CCNH (cyclin H)
- CETN3 (centrin 3)
- CHRNA2 (cholinergic receptor nicotinic alpha 2 subunit)
- CLIC4 (CLIC family member 4)
- COMT (catechol-O-methyltransferase)
- CRIM1 (cysteine rich transmembrane BMP regulator 1)
- CROCC (ciliary rootlet coiled-coil, rootletin)
- CTRB2 (chymotrypsinogen B2)
- DBH (dopamine beta-hydroxylase)
- DCHS1 (dachsous cadherin-related 1)
- DDX17 (DEAD-box helicase 17)
- DMAC2 (distal membrane arm assembly component 2)
- DPP6 (dipeptidyl peptidase like 6)
- EBNA1BP2 (EBNA1 binding protein 2)
- ELAVL1 (ELAV like RNA binding protein 1)
- FUBP1 (far upstream element binding protein 1)
- GART (phosphoribosylglycinamide formyltransferase, phosphoribosylglycinamide synthetase, phosphoribosylaminoimidazole synthetase)
- GAS2L1 (growth arrest specific 2 like 1)
- GPRASP3 (G protein-coupled receptor associated sorting protein family member 3)
- GPX1 (glutathione peroxidase 1)
- HAUS6 (HAUS augmin like complex subunit 6)
- HNRNPL (heterogeneous nuclear ribonucleoprotein L)
- INTS3 (integrator complex subunit 3)
- L1TD1 (LINE1 type transposase domain containing 1)
- MAPK13 (mitogen-activated protein kinase 13)
- MTFR1 (mitochondrial fission regulator 1)
- MYO1F (myosin IF)
- NFIB (nuclear factor I B)
- NR0B1 (nuclear receptor subfamily 0 group B member 1)
- NR0B2 (nuclear receptor subfamily 0 group B member 2)
- POLR1HASP (POLR1H antisense, pseudogene)
- PRKACA (protein kinase cAMP-activated catalytic subunit alpha)
- PSG3 (pregnancy specific beta-1-glycoprotein 3)
- PSMG1 (proteasome assembly chaperone 1)
- PTPRK (protein tyrosine phosphatase receptor type K)
- PVR (PVR cell adhesion molecule)
- PYGL (glycogen phosphorylase L)
- RRN3 (RNA polymerase I transcription factor RRN3)
- RTL8C (retrotransposon Gag like 8C)
- SMNDC1 (survival motor neuron domain containing 1)
- SPTAN1 (spectrin alpha, non-erythrocytic 1)
- STXBP2 (syntaxin binding protein 2)
- TMEM267 (transmembrane protein 267)
- ZBTB3 (zinc finger and BTB domain containing 3)
- ZNF839 (zinc finger protein 839)
- ZNF93 (zinc finger protein 93)
- ZNHIT1 (zinc finger HIT-type containing 1)
- ZP2 (zona pellucida glycoprotein 2)
- ZPBP (zona pellucida binding protein)
- ZRSR2 (zinc finger CCCH-type, RNA binding motif and serine/arginine rich 2)
- ZSCAN12 (zinc finger and SCAN domain containing 12)
- ZSCAN16 (zinc finger and SCAN domain containing 16)
- ZYX (zyxin)
- ZZEF1 (zinc finger ZZ-type and EF-hand domain containing 1)
